# Alpelisib_A-427

Organism: Homo sapiens
Source: Harmonizome dataset Tahoe Therapeutics Tahoe 100M Perturbation Atlas
Set type: drug perturbation
Association: gene-drug perturbation associations by differential expression of gene following drug perturbation
Measurement: gene expression by RNA-seq

Alpelisib perturbation in A-427 cell line (Tahoe Therapeutics)

Increased expression (100):
SEMA3A, DCBLD2, HSP90AA1, NLGN1, HSP90AB1, BIRC3, YAP1, ITGB1, PCDH7, AREG, ASPH, PDE4D, RRM2, ANKRD12, RAB7A, HMGA2, HNRNPA2B1, TMEM41B, NHSL1, PITPNC1, TMSB10, SMC4, MKI67, SERPINB2, MMP12,
SPATS2, ADIPOR2, TAS2R14, SEMA3C, JMJD1C, RASAL2, IPO7, HSP90B1, IMMP2L, DST, UAP1, ERC1, TFPI, USP34, HIVEP2, EDARADD, VMP1, EHBP1, DDX5, TPM3, WWOX, CANX, PPP6R3, CRIM1, MARCHF4,
CLTC, ERO1A, AGAP1, CUBN, PRKCE, MACF1, ZFAND3, RIMS2, NEGR1, TRIO, MTAP, P4HB, SMURF2, ROBO2, DNAJC5, CMSS1, PTK2, TAF15, PSMD2, KPNA4, STARD4, NFAT5, RABGAP1L, USP14, HSPA8,
KCNQ5, CMIP, EIF4G1, CTNNA1, ERBIN, RTN4, STAT1, TM4SF1, SMCHD1, RPL23, FBXL17, ITGA2, HSPH1, GPHN, AFF4, EIF4G2, HSPA9, EXOC4, NCAPD2, LRRTM4, ZNF638, TPX2, TUBA1B, SMYD3, PRIM2

Decreased expression (100):
CNRIP1, RPS3, RPS8, GAPDH, RPS6, SLC38A2, HSPB1, RPS2, MDM2, RPL26, RPL9, RPL37A, RPS13, CRISPLD1, RPS27A, EEF2, RPL12, RPS12, RPS29, RPS23, PABPC1, RPL13A, RPL8, ALDH1A1, RPL38,
RPL11, HMGA1, S100A10, RPS10, EPRS1, RPS27, EEF1G, CLDN1, RPL37, SYT1, RPS15, CDK6, RPL7, RPS5, ANXA1, RPL36, IPMK, NACA, KMT2C, SLC7A11, COX4I1, CXADR, ARHGAP12, RACK1, RPS20,
TPT1, RPL28, CPOX, SLC25A3, PRKCI, FTH1, TPI1, PDCD5, HLA-B, S100A6, RPL5, TM7SF3, HSPA5, RPLP0, RPL10A, TOMM7, VAT1, AP3S1, GPR15, PFN1, FAM177A1, ATP5F1B, LARS1, RPS11, TOMM20,
RPS17, RPL17-C18orf32, RPL30, GNAI1, SLC25A36, PDK4, CCNG1, ITGBL1, ACBD6, FSTL5, RPL15, WDR43, SRRM2, GGNBP2, AKAP9, EIF2AK1, LDHB, LOC102724023, GNAS, UGCG, PPP2R2A, LARP1, RPS25, RPL31, DKK1
